CDC14A
Homo sapiens, Harmonizome dataset LINCS L1000 CMAP CRISPR Knockout Consensus Signatures

cell division cycle 14A. The protein encoded by this gene is a member of the dual specificity protein tyrosine phosphatase family. It is highly similar to Saccharomyces cerevisiae Cdc14, a protein tyrosine phosphatase involved in the exit of cell mitosis and initiation of DNA replication, suggesting a role in cell cycle control. This protein has been shown to interact with, and dephosphorylate tumor suppressor protein p53, and is thought to regulate the function of p53. Alternative splicing of this gene results in several transcript variants encoding distinct isoforms. [provided by RefSeq, Jul 2008] (NCBI Entrez Gene Database, 8556)

Link: https://ncbi.nlm.nih.gov/gene/8556
Set type: gene perturbation
Association: gene-gene associations by differential expression of gene A following perturbation of gene B
Measurement: gene expression by L1000 assay

Increased expression (248):
SSBP2, APOD, SCGB1D2, TACSTD2, GRIA2, CTSH, ALOX5, STK26, LTF, SPOCK1, RIN2, RNASE1, HSPB1, SERPINB2, COL4A5, YBX3, TMEM158, BASP1, ADAM9, DNAJA3, PMP22, SCGB2A2, TGFBI, SH3BGRL, VTCN1,
KRT7, CPB1, TPSAB1, AMIGO2, PERP, FAM3C, JCHAIN, EREG, ARHGAP29, HNMT, PDGFC, LGALS1, NFATC3, RHOBTB3, GPNMB, ACSL1, XIC, CLU, AZGP1, RTN2, CD9, COMT, MAN2A1, KRAS, SPON2,
LRIG1, SCGB2A1, LEF1, TBC1D9, KANK1, MEIS1, KRT23, CFB, GALNT7, EXPH5, UCP2, SPRED2, PLTP, CCN3, PEA15, SLC38A1, RHOB, EMP3, EFR3A, CYP1B1, TLN1, H1-2, TGFB1, PLCB1, HHEX,
HOXB2, TCTA, CXCL10, PLIN2, ZEB1, MLPH, PILRB, PPP1R3C, LGALS3, TCF4, PBXIP1, MB, CCR1, CCNG2, PDP1, NIT1, CNN3, APLP2, PIK3R1, ACADVL, NDP, CPA3, PFN2, PTK2B, OSR2,
EMP1, PFKM, FTH1, REV3L, COPS7A, BIK, STXBP2, ABCA1, LYST, PCP4, FRY, DUSP5, LAMP2, RND3, ABCG1, DMXL2, PLD3, NOTCH2, SMURF2, NPTN, BLNK, NPC2, ERBIN, TMPRSS4, GABRP,
CD44, TSPO, CALCOCO1, ZFP36L1, SLC16A6, CHN1, CSRP3, DNMBP, QPCT, PLPP3, F13A1, ZBTB18, CYP4B1, C2CD2, C3, CP, CDK2AP1, MAPK6, GARS1, RPS6KA5, RNF115, RNF167, MAGEB2, GEM, MAOB,
CD40, ENPP4, SLC24A3, SH3GLB2, INPP4B, ACSL5, KAT2B, DCLK1, MYBPC1, RXRA, MEIS2, WLS, PRKAR2B, HERPUD1, EPHX1, IDO1, PXN, TPD52L1, NBPF10, SOX9, S100A2, GFAP, PAX5, GLRX2, EDRF1,
ZSWIM8, CD163, STAT6, ABHD3, PDE4A, PLA2G4A, KIF5B, MGLL, IER5, SPTSSA, SLC26A2, FNDC3B, OGT, INPP5A, CTSK, MBOAT7, SOD2, G6PD, MMP11, MYO10, IGF2BP3, DMPK, EIF2AK3, LUM, MLLT11,
ASNS, RUBCNL, ELF5, SGMS1, FGR, PXDC1, TUFT1, RNF6, KRT19, SERPING1, H2AC8, MTMR1, MPC2, MED13, EML3, BTG2, VAMP1, SCN3A, CHI3L2, MLF2, GADD45A, HSPA6, ANPEP, TPD52, PLK2,
ACSL3, CST6, TNNI2, SGK1, PPFIA1, BAG2, AADAC, RAB9A, COL15A1, PHACTR2, IFI44L, TMEM165, MYO6, KCTD5, SLN, NAMPT, MMP7, USP3, HAUS3, SLC25A4, TUBB2A, H1-0, PLEKHB1

Decreased expression (249):
COG7, TFF1, FCGBP, GNAI1, CXCL12, XPO7, TSPAN8, CD200, IFRD2, C7, CEACAM5, SEMA3B, ADO, GMDS, RARRES1, ACAT2, TOX, CARHSP1, PI3, MUC2, ACOT7, CRABP1, LGALS3BP, ASH2L, MUC5B,
CDH2, ACAA2, SERPINB4, MUC5AC, HOXC6, LEFTY1, GSTM3, FERMT1, MMP12, EIF4EBP1, ASCL1, BAMBI, ALDOA, AOC1, MAL, GCH1, TCN1, ADD3, GPA33, CFDP1, NPIPB3, AKR1B10, CDC20, FAR2, CRELD2,
EMP2, ATP10B, ASS1, LGALS4, PTPRN2, DZIP1, EPS8L3, SERPINB6, ETFB, PCSK1N, L1TD1, IFITM1, IGFBP4, S100A7, CHGB, PTGER4, RNASET2, MAB21L2, CLTB, ITM2C, LCMT1, CDH1, MAGEA3, MYH10, CDR2,
F2RL1, METTL9, LGALS13, TYRP1, RUVBL1, FBXO11, AKAP12, IFITM2, PLLP, BEX1, LXN, JPT2, FABP1, LSM5, RBM34, SPINT2, CDC42, FABP5, CPVL, UBFD1, MEN1, TCF21, PRPH, RRM1, LRP4,
GATA6, SCNN1A, EPRS1, TFDP1, UMOD, RNASEH2A, SET, SLC27A2, DHCR24, HSD11B2, CALB1, TCEAL2, CLEC11A, PTHLH, PEBP1, ROBO1, MANF, PRKD1, TMEFF1, VIL1, SLPI, PLPBP, MAP2K6, GSS, SPAG5,
CCT2, STMN2, NPTX2, MLF1, NSG1, NEFM, TPX2, JPT1, HSPD1, PRKCQ, DNTT, RNF125, B3GNT1, MYBL2, SFRP1, BTNL8, SPRR2B, SPRR1A, GARRE1, ACTA2, ARID4A, SELE, IL1R2, SPRR3, CEACAM7,
TDP1, MUC4, DCTPP1, GPC3, KCNJ16, SRPRB, OLFM1, IL16, RNF144A, AKIRIN1, CSTPP1, ATP6V0B, CLCA1, SERPINB3, MAPT, FUT3, RPS26, ANO10, IL27RA, ELF3, THPO, KLK10, LMCD1, CALCA, SCNN1B,
FAM171A1, DDB2, RIMBP2, MDFIC, TRH, ZDHHC8BP, PCYOX1L, FA2H, HNRNPAB, PRR5L, P3H4, RBBP4, NAAA, FKBP5, CXCL8, SKAP2, NELL1, DLGAP5, TRIM16, RAD51, HIP1, DCTN5, PNMA8A, GCNT3, SUPT3H,
DCPS, NELL2, DAXX, ATRAID, TGFBR2, PXMP2, PCYOX1, GLDC, EIF1AY, PLP1, SIRPG, COLEC11, ZFP36L2, RETREG1, LAGE3, DSG3, BMP6, TRIM36, CDCA4, ID4, SMAGP, SORBS3, BLTP2, SLC4A4, UQCRC2,
SLC2A3, IFT52, SLC35A5, PXDN, RMND1, POLR3D, FAM222B, C1QBP, PGD, BIRC5, EIF3F, NOLC1, SULF1, TRIP13, CHEK2, COG4, FGFBP1, CHAF1A, RAB11FIP1, RSL1D1, SNX7, HIRIP3, SPARC, LRRN3
